AA-16-HV95_1uM
Homo sapiens, Harmonizome dataset NIBR DRUG-seq U2OS MoA Box Gene Expression Profiles

Dose=1uM (Novartis)

Set type: drug perturbation
Association: gene-drug perturbation associations by differential expression of gene following drug perturbation
Measurement: gene expression by RNA-seq

Increased expression (2):
MYL6, COX7C

Decreased expression (1):
- PLEKHB2 (pleckstrin homology domain containing B2)
